# CRCGN014_HEPG2_24H:L05

Organism: Homo sapiens
Source: Harmonizome dataset Carcinogenome Chemical Perturbation Carcinogenicity Signatures
Set type: small molecule perturbation
Association: gene-small molecule perturbation associations by differential expression of gene following small molecule perturbation
Measurement: gene expression by L1000 assay

vorinostat 20.0 um perturbation at 24 h in HEPG2 (Carcinogenome)

Increased expression (865):
TBC1D10C, ST3GAL5, DNM1, MCOLN1, STX1A, PLA2G15, H2BC21, CCND3, DFFA, PIK3R4, BPHL, ZDHHC6, LGMN, FOXO4, PTPN1, TAC4, BCL7B, GNAI2, FCHO1, LSR, H2BC12, POLD4, ZFP36, ABCF3, STIMATE,
NIT1, ADRB2, CBR1, CARMIL1, HMG20B, LRPAP1, ALAS1, ALDOC, ARFIP2, CORO1A, CDPF1, MALT1, TMCO1, AMDHD2, STXBP1, TMEM50A, CAB39, COG2, EGR1, ATG2A, STUB1, PDE6D, USP20, KCTD5, SCYL3,
HINFP, PIK3R3, CGRRF1, DNAJB1, MNAT1, SLC25A4, HSPA1A, RSU1, RPS6KA1, HAT1, ABCC5, CASP9, SETD3, RMC1, CDK7, STAT3, BNIP3L, GET3, GFOD1, PRKCD, PEX11A, POLG2, PPARD, KDM3A, YJU2B,
SLC2A6, FBXL12, MLLT11, GTF2A2, PAF1, UNC93B1, HERC6, SMARCD2, CCDC92, KCTD13, DYRK3, RPS6KB2, TCEA2, ZBTB48, GNA11, NLRP2B, RBBP5, WDR47, CSRNP2, BBS4, RBKS, ANO10, PHKG2, TERF2IP, HDAC3,
H1-2, PCMT1, RND1, SIN3B, CNPY4, GET1, TIPARP, KLHL26, SLC25A44, SPSB3, TSPYL2, HPS5, GCDH, DHDDS, PRUNE1, IGFBP3, CYCS, SPEG, CTR9, DERA, OTUD3, DNAJB2, UBE2L6, SLC35A3, OCEL1,
CCL3L3, ZMYM1, MSH5, CLEC16A, AKAP8L, FRS2, TNFSF9, CNNM4, TLE6, HSPA1B, UBE3C, GRN, SH3BP1, ABHD4, TOR1B, ATP6V0B, CDK2AP2, DHX29, RAB11FIP1, RUBCN, NR1H2, H2BC5, H2BC9, ARL3, TCFL5,
SNAP29, GNB5, KIF5C, DDN, SMARCD3, H2BC4, JADE2, SRP54, ATP10D, RFNG, RNF25, HERPUD1, TRAFD1, LOC112694756, DCAF6, PPP1R13B, UBE2S, PPP1R10, ZNF646, SEMA6C, ARHGEF18, EBNA1BP2, SNAPC2, SHARPIN, BORCS6,
AARS1, TRAPPC6A, GSTP1, GPR137B, TNFSF12, CD81, ATP6V1E1, FGD6, FOXO3, TOP6BL, SMIM44, PSMD2, SLC17A7, CXCL2, L2HGDH, STXBP2, GPN3, DRC9, GOLGA7, CITED2, CYTH1, PAFAH1B3, LIAS, ATP6V0D1, ZCCHC14,
CALM3, IRF3, DZANK1, CREG1, DYNC2I1, CAP1, ATP6V0C, MAGEB2, M6PR, HOXA10, PLPP6, KHDC4, YPEL5, CPT2, E2F2, SCPEP1, CCDC28A, IQGAP1, PRKAG1, TIMP2, LRP10, NUP93, UEVLD, ASB6, AKAP8,
ACOT7, CEBPZ, NPC1, TAF12, ID2, CHCHD7, ROGDI, FUCA1, STX5, VAMP4, ATG101, GM2A, POLR1A, CALM1, SIGIRR, MAST3, RPA3, INTS3, ANKZF1, NUP133, IER2, PHF1, NOSIP, RHOT2, AAGAB,
TP53BP1, GTF2F1, PWWP3A, TDRD7, MLF2, TTLL3, VPS45, VAMP7, NUCB2, TBC1D31, ING1, BRMS1L, PBXIP1, ZNRD2, SLC46A3, SNIP1, H2AC6, NAB2, RPL8, MTERF3, C2CD2, RAB3A, SLC9A5, LSM1, ACTR6,
ADIPOR1, HEXIM1, CPM, PI4K2A, SERPINE1, TUFT1, ICAM1, GABARAPL2, CYP2A13, IFI6, TRIM68, GNG7, PRKAG2, RPS6KC1, CDK9, GSTT2B, ZNF34, PICK1, TRMT1L, WDR37, HERC1, SUGP1, DTX2, SCGB1D1, CMC2,
GRINA, CHMP1A, LCMT1, PLCH2, EIF4A3, AKR7A2, MAP3K3, LAGE3, APBB1, ULBP2, ASAP3, AHDC1, GADD45B, PPP1CA, MYLIP, LDHC, MLEC, CDC37, EFNA3, CACTIN, CYP11B2, ADGRL1, SH2B1, TPM2, RING1,
AAMP, CLPTM1, CYB561, MUTYH, SDF2, ERI3, MKLN1, MKNK1, CYP21A2, PRKCB, CYTH3, TEAD3, ROM1, GLT8D2, PAOX, FKBPL, INTS8, ZFTRAF1, TRAPPC3, PSMD13, ZNF500, RABGEF1, MADD, RUNX3, MICA,
GRWD1, SLC9A1, RNMT, CRYM, YY1AP1, GLO1, SH3BP5, NDUFV1, CLBA1, H2AC19, RCE1, FABP3, ABCA7, GIN1, GOLGB1, ABHD6, APH1B, IER5, CYP17A1, SPI1, TBPL1, CMTR1, EML1, BCAS4, SDK2,
INTS5, CCL4, PARP6, UNC13A, PCYOX1, RER1, GMCL1, SIX1, TRIM62, EXOSC4, CD180, IDUA, BPGM, ICAM5, PAIP2B, TNRC6B, UFD1, WDR44, TEFM, SH3D19, NFATC3, RARRES1, DNAL4, ORMDL2, TESK2,
TPMT, MYT1, SLC8B1, MAP2K1, RASGRP2, MED27, GINS4, RAB29, ARAP1, LRCH4, DSE, MAPKAP1, SNTA1, SMIM29, ZNF324, HS3ST2, AAMDC, GNS, H2AC7, FER, KCTD17, SETX, OSTM1, TUBA4A, MTMR14,
CPLX3, PXMP4, MTERF4, BBS7, SIPA1, CCNA1, PURA, CBX4, OSGEPL1, IQCC, UBXN1, DPF1, TIGAR, SQSTM1, CDKN2D, PEX3, DKKL1, PER1, MAPK8IP2, FAM107A, SETD1A, YTHDF1, CYB5B, TEX14, ABHD8,
DNAJC8, RPS26, MAP2K2, SAP130, MFAP1, VPS33B, TARS2, TPST2, RECQL4, TBC1D15, ARHGAP8, FAM193B, KIF2C, IFT88, PIAS3, TSNAX, MICB, GPAA1, TSPAN3, ELAVL3, PPP1R16B, PAFAH1B2, TAF1C, TECR, DDX49,
HLA-DMA, NOC2L, IFI44L, TAF2, IRF8, GBA1, RPS6KB1, CHERP, ZER1, CENPT, IL10RB, RNF114, NT5C2, CCDC69, FBXO2, GNAI3, RTN2, CACNA1B, ZNF205, COPE, SHFL, ANAPC2, ABCG1, OPLAH, REL,
NCALD, DHX16, KANSL2, PLPPR2, ARMCX2, DOK7, NCOA3, GTF2H4, CALCOCO2, CEP70, PPIP5K1, RRAGC, ATG4B, APP, MDFI, FZD2, RBM8A, TTC1, TSC22D4, HCFC2, ABI1, QRICH1, RNF167, DNAJC24, GAL3ST4,
ROBO3, ACAD8, KLHL27, ENPP4, REX1BD, ABHD17A, SENP2, UBE4A, VPS11, TMEM134, GPR162, HSD17B14, IFT38, ALDH9A1, SLC50A1, RSRP1, ETV5, ARHGAP25, SPTLC2, PPP4C, TCF15, PORCN, TTC13, SLC25A14, PIH1D1,
NEU2, PLCB3, AGER, ERCC2, MAP1LC3B, CLCN1, ABCB8, RAB11FIP5, UBN1, SOX15, HERC5, CDC25B, PNKP, FIG4, FBRS, GABRD, NPHS1, ATG12, PLA2G7, CPSF4, VPS8, COX8A, BTG2, RPS6KA2, ZNF573,
LSG1, B4GALT7, BLCAP, PIP5K1C, BLTP2, HPCAL4, RIC8A, PRPF18, SHC1, DPY19L4, SYT12, ELL, BBLN, ZNF322, PGPEP1, GOLGA2, H2AC25, PDE1B, KIFBP, BAD, CIB1, PIGQ, MAP1S, GMPPA, PFKFB3,
METTL25B, WNT5A, SKP1, RAP1B, WFS1, USP8, TPST1, EMD, ARID5A, FXR2, FARSA, CD9, CATSPER2, STX10, HIF1AN, ACP5, HOOK2, ATP6V1H, MFAP4, MRNIP, ZNF7, IRF9, CCDC71, CRY2, TREM2,
TKTL1, ARPC5L, IRF7, CDC20, DNM2, PCYOX1L, SUPT4H1, UBL5, UAP1, TNFRSF13B, TYW2, ETV6, EZR, WASHC5, DDX10, LIN37, LOC127933115, GPHRA, ASTE1, TBXA2R, OXLD1, LYSET, HDHD5, NDUFS8, LRRC42,
BMPR2, TXNL4B, MYL10, SPATS2, ANKS1A, COPS7B, DDX39A, FURIN, ATP1B2, DIRAS3, TNFSF10, ANKMY2, FBXL18, FPGS, RASL12, DRC11, CREB3L2, BAMBI, PMM1, ARHGAP4, ZNF589, ZNF562, SNX6, BOLA1, LILRB5,
BBS10, MARCHF2, DRAP1, PRSS21, WRAP73, ZNF79, BLM, CHRDL1, SF3B4, COLQ, NCAPD2, MYO9A, KDM5A, BIN3, EPHX1, PEPD, RTF2, ILF2, ECD, LSM4, CAND2, ALDH1A3, IDH3A, SLC39A6, CHKA,
WIPI2, RNASE6, MAGEH1, ACTR5, RNASE7, BABAM1, CALCOCO1, UBE2W, MKRN1, DHX57, AGAP4, UNC119, RASAL2, DHX40, IQCE, NME7, GIT1, GNA12, LDB2, PPP2R5B, RAB6B, OSTF1, ZNF331, DCTN3, TRPM8,
SLC35E1, APPBP2, XYLT2, DCAF15, CDK20, MYCBP, BLVRB, CENPS-CORT, TMEM40, OBP2B, PCDH17, MIOS, PMP22, ALKBH1, PITPNM1, CALHM2, GPS1, CSPP1, GNB2, CCNDBP1, NPIPB6, TCAP, KANK3, SMIM40, NOTCH2NLB,
DOHH, USB1, KCNAB2, FOSB, PNPLA2, OSR2, MYO5A, GIPC1, PWP2, MRM2, H2AC11, MLF1, CRTC3, HSPBAP1, GAPVD1, ARF3, SAFB2, CNOT7, NTSR1, MRPS10, CATSPERH, FAM50B, GSDMB, FYN, CD82,
TTC33, CHMP1B, KDM2A, TNFRSF14, INTS12, TWF2, ACOT8, PPP2R2D, SLC15A2, CSNK1G2, LY6H, SPATA7, MBOAT7, MON1B, MTMR6, BACE2, CETN3, SAP25, MPV17L-BMERB1, DGCR6L, DPM1, MTOR, RAB21, JUND, MXI1,
UPF2, BICRA, BCCIP, DSTN, NFATC2IP, DHTKD1, AVPI1, AP5Z1, EID1, DHRS1, DOK1, HDHD3, IKZF1, NMRK1, SEPHS2, CYBC1, TYW1, TUBB4A, GPR20, TAX1BP1, ATP6V1C1, SURF1, YIPF1, NLK, AP2M1,
NDRG1, TRIM45, DMXL1, HECA, RNF40, TRAPPC14, ATP13A2, CYP46A1, RGS10, TRAF6, ARL4D, PLK3, PDCD6, CAV2, IL17RA, COMMD9, MAPK8IP3, UBA52, TMEM41B, POP5, MAN2B1, GSDMD, SSR3, JAK1, SPSB1,
NBPF3, TM7SF2, GNB1L, MATCAP2, SAP30L, LDHB, PSMA5, LRRC14, ZNF224, NFS1, NFKBIL1, UBTD1, FN3KRP, SURF2, ZDHHC11B

Decreased expression (675):
HMGA2 MYC ETFB KEAP1 SLC5A6 CRYZ PLOD3 DSG2 CCDC86 CDKN1B SLC35F2 SLC25A13 PSMG1 TIMM9 TRIB3 PCCB PGM1 TLCD3A FOSL1 DHRS7 PCBD1 RRAGA TNFRSF21 PLK1 FHL2
SUV39H1 ECH1 NFKBIA SPAG4 PLEKHJ1 UBE2C CD320 GDF15 ITGB5 B4GAT1 DECR1 IGF2BP2 DCTD ADI1 FBXO7 CCNA2 RPIA LDHD TLE1 CDK4 CNDP2 SCCPDH STAP2 ASGR2 SQOR
TCERG1 HSPB1 POLE2 TSPAN4 LRRC41 CDK1 NNT POLR2I HSD17B11 PPP2R3C ACOT2 TMEM97 PYCR1 SENP6 SPAG7 TCTN1 ST6GALNAC2 ENOPH1 LPGAT1 RAP1GAP ITIH2 APOH FAT1 F5 USP22
C5 FAIM MRPS16 FIS1 GAS2 TPM1 PHF2 GBE1 MICALL1 LSM6 LOC124907782 ISOC1 AMBP FXN MGST2 IFRD2 ANXA7 NFE2L2 ALDH1A1 AHSG APOA2 TEAD4 PAICS CHEK1 PSMB10
A1CF ERBB3 HIF1A CHPT1 KANK1 MYLK ASGR1 ACOD1 IGFBP1 GTPBP8 TSPAN6 MAPK1IP1L SYNGAP1 NETO2 ANP32B TMEM43 LYZ ATF5 TM9SF3 PGAM4 SYPL1 HSPD1 PSMA3 SERPINA7 GNPDA1
PSAT1 MZT2A SERPIND1 ANKRD44 BMP4 RBP4 TTLL12 TIMCC NUP85 GSTO1 PACSIN3 RBM15B GPHN ORM2 SPIN2B MTA1 SPTAN1 FGFR4 MAPK13 S100A9 RBX1 FOXM1 ASPSCR1 PROS1 INPP1
NUP54 ERBB2 NSMAF CHURC1-FNTB CCNJ PYGL MZT2B TP53 IL4R SEC23A RELN LRRC61 ELOVL6 MRPL12 CKAP4 ATP7B COL18A1 FOXA2 SPRY2 CLN6 SUMO4 KIF11 CAPNS1 TNIP1 TGFBR2
ALDH5A1 CTSE TF UBA2 TLR4 MRPL19 NR2F6 APOB NCK2 GNAS SLC2A1 TATDN2 NDUFAF4 VGLL4 SACM1L ACAA1 CEBPG TIMM8B MRPS2 CDK6 UBQLN2 SREK1 OGFOD3 TMEM109 VIL1
PRPSAP1 SHMT2 NOP14 RIOX1 BDH1 DEAF1 GABPB1 AIMP1 ITPRID2 PCK2 GBP2 IARS2 PLK4 KIF15 SOAT2 UBE2E3 WSB2 WEE1 SERPINA1 MRPS7 PLIN2 HACD1 G6PC3 PROSER1 PECR
KCNK12 BMX TICAM1 MXRA8 TIMM13 ZBED1 CPB2 HNRNPA3 RXRG B4GALT6 ATP5MF ZIM2 MANEA ZNF274 ALDH3A1 DICER1 REEP5 IDE APOBEC3A_B SERPINC1 MATN3 SMAGP COA3 VDAC1 CPNE2
MAT1A AURKB PUM3 NEK3 COMMD10 PPARG SCRN1 MLH1 MORC4 IRAK1 PFKL MBL2 CAAP1 FBXO5 CCDC59 TOP2A CSF2RB CMPK1 AVEN CYP1A1 CTPS2 CA9 TRMT11 SSUH2 ADAMTS3
CNIH1 CASC3 NFKB1 NRIP1 COX7A2 ZHX2 LGR5 ASCC3 VBP1 TSHR CTNNA3 CAPN15 CHD1L SLC7A1 MRPL15 EPB41L4B LMNB1 UGT8 PPIP5K2 PPRC1 RHOBTB1 SERPINF2 MTHFD1 MBNL3 PHF10
NID2 IL32 PFAS SINHCAF CHAD HBQ1 MAP3K4 S100A13 IGF2 MYO19 PON2 ROCK2 AEBP1 FAM216A VARS1 ABCE1 TM4SF1 CCL15 VAT1 CCND1 MGMT ALDH18A1 MYO5C MPDU1 IPO5
AGMAT HMGCS1 FBF1 XPO7 LAMC1 COXFA4L2 HEBP2 USP3 NDUFB2 RCL1 ACTR10 CTPS1 ORM1 HEBP1 APOA1 ALG5 ACSL6 SLC43A1 ENOSF1 CDH19 NT5DC2 NIPAL2 ZFP69B CYB5R2 HDAC2
LRRC40 TTF2 HOXB9 MEX3C RNF43 ANKRD10 SLC20A1 TPGS2 NME2 HADH MBNL1 SDC2 TXLNA EXOC5 RPH3AL DCK NCOR1 UGDH VTN GTPBP6 ASB9 NGRN TSC22D1 ZNF586 ADORA2B
ALCAM MARCKSL1 SLC35G2 CAND1 COL9A3 ATAD2B SYNE3 RRS1 ATIC KCTD15 CCT5 STK25 CYP1A2 RCN1 GLRX YWHAH REV3L CEBPA CCR8 MTMR2 E2F8 MYBBP1A LYRM1 ARSL FABP1
PDIA5 GALE APOE INHBE COL9A1 PTPRK NUP88 ANGPTL8 PEG3 NDUFB4 CLDN1 ICAM2 UFL1 MT-ND5 ACSS3 QTRT1 SRC NLRX1 RFX7 HTR1F SLC2A2 MINDY1 GAR1 MMRN1 ANXA1
HMGB1 PROX1 HPD PRDX4 HSPG2 IGSF1 ATXN10 EIF2B4 TMEM126B MIA COL4A2 APOC3 SERPINA10 PTPN3 PHF14 ZNF282 F8A2 BIRC2 TFDP1 ABL1 SRMS CTCF ADH6 GRID1 NCSTN
AASDHPPT MMD ANAPC1 S100P RBM7 EML4 TTLL4 NID1 FCN1 SORBS3 CDC25A HJURP RAN MMP8 COX7B GCN1 PCIF1 GPX2 SLC30A10 IARS1 KLF3 GNG5 TNS3 POU2AF1 PTPRZ1
CASD1 CRTAP CNNM1 ZBED4 DIPK2B NR0B2 HGD ACLY GNAQ LAD1 COL2A1 ACAN GYG2 HEATR1 ANK1 TCEAL4 NRXN3 UBE2E1 MTR NME1 USP13 ADTRP KRT13 GTSE1 VRK2
ATP8A2 PARP4 GPER1 SMARCE1 TBCB IBTK FOXE1 SLC27A2 SRPK1 MED12 ZNF529 TTR JAM3 ROBO1 CNPY2 CHFR EIF4E DKK1 NANOS3 SIX6 ESD TM4SF5 LOC100652777 MRPL42 ADGRG6
ABT1 IL24 SPTA1 SOX5 HDDC2 GJD2 FASTKD2 XPOT SMIM10L1 GINS3 MAGED4B LSM7 ITIH3 ZMYND11 ECPAS GTF2IRD1 PNO1 THOC7 TET3 ITFG1 RPS27L MAP4K5 GPN1 DYNC1I2 SLC25A15
DUSP3 TRIM10 ARHGEF2 HMGN3 ETFA HINT1 CDK5R1 INAVA PATZ1 TP53I3 TM4SF4 SNX5 ADGRA3 SOX4 P4HA2 ID1 ANK3 ADSS2 SIRPG SQLE TUBGCP3 AIMP2 KIF4A PCBP1 TMEM214
CDKN2A HNRNPD FGG TMEM33 SH3TC2 GNG4 PLP1 S100B UFC1 SLCO1B3 UTP20 SLC1A4 EPS8L3 GFPT1 FARP1 SIGMAR1 SLC11A2 HTR2C SLC35B1 POLR1G SH3GLB1 GLOD4 PPIC DPYSL2 RPS6KA3
ECI1 CALML5 PUF60 PA2G4 BRIP1 SEPTIN8 RBFA CCNT2 TAAR5 ZNF324B LAP3 ZKSCAN8 TNFRSF4 PARVB TAF9 SGSH SCAND1 POLR3D PODXL2 SLC17A6 TRIB1 MRPL23 COMT DNAJC2 TAPT1
IBSP SKIC2 SPINK5 IGFBP4 CRIPTO3 ACY1 ARAP3 SCAF8 ANXA4 VTI1B DPH2 GMFB SELENOF ACAA2 DNMT3A FN1 LAMB1 MAPK6 ARHGDIB SMARCA4 GTF3C2 VPREB3 PFKFB1 NUDT15 PPFIBP2
GPR63 IGLL1 MAD2L1 LARP1 CYP7B1 SPHK1 EXOSC8 CX3CL1 MED17 PAX8 TMA16 AKR1D1 KCNJ15 NINL CYTL1 SCUBE2 TGFBI MEPE CLDN16 ARL14 CFTR ERH TFPI YOD1 CCL11
